AZD-4547
Homo sapiens, Enrichr library LINCS L1000 Chem Pert Consensus Sigs

Set type: genes differentially expressed after treatment with a drug or compound
Resource: https://maayanlab.cloud/sigcom-lincs/#/Download

Up-regulated or higher (249):
AAMDC, ABAT, ABCB1, ABCC4, ACAT2, ACKR3, ADGRG6, AGT, AKR1C2, AKR1C3, ALDH8A1, ALDOC, AMACR, ANGPT1, AOX1, APOA1, AQP3, ASPA, ASS1, ATF5, ATP2A3, ATP2B4, BAD, BBOX1, BCAM,
BEX4, BGN, BHMT, BHMT2, BICC1, BMP6, C7, CALB1, CAND2, CARMIL1, CCDC69, CD52, CD99, CDH2, CDKN1C, CFB, CFH, CGA, CLEC3B, CLIC5, CLU, COBLL1, COL5A1, COLEC11, COPG1,
CPE, CRIP1, CXCL12, CXCL2, CYB5A, CYP11A1, CYP51A1, DAAM1, DAB2, DACT1, DCN, DDIT4, DES, DHCR24, DHCR7, DLK1, DOK5, DPYS, DPYSL2, E2F2, EAF2, EBP, EIF1AY, EIF5A, ELN,
EPHA3, ERG28, EZR, FABP1, FABP3, FADS1, FADS2, FAM117A, FAM13B, FASN, FBN2, FDFT1, FDPS, FEZ1, FGB, FGFBP1, FGG, FHL1, FILIP1L, FLRT3, FOLR1, FOXO4, FSTL3, FXYD2, FZD4,
GAS6, GATA6, GCH1, GMPR, GNAI1, GPSM2, GPX2, GSTA1, GSTM3, GUCY1A1, GUK1, HACD1, HMGCR, HMGCS1, HOPX, HSD11B1, HSD17B7, HSPA2, HSPB1, HSPB7, HSPB8, ICAM1, ICAM2, IDH1, IDI1,
IFI27, IFI6, IFIT1, IFITM1, IFRD2, IL1R1, INSIG1, IRF9, ISG15, ISOC1, JUND, KDM5D, KLF2, L1CAM, LBH, LDLR, LDOC1, LGR4, LPIN1, LSS, LY6E, MB, ME1, MEIS1, MEIS2,
MFAP4, MFAP5, MN1, MSMO1, MVD, MYL9, MYO1D, NCOA2, NDN, NDNF, NDUFB7, NEU1, NFE2, NPIPB3, NPR1, NSDHL, NSG1, NYNRIN, OPLAH, OPTN, PBXIP1, PCP4, PDE1A, PDLIM3, PEG10,
PEG3, PENK, PIK3R3, PKD2, PLAGL1, PLEKHA5, PLN, PNMA2, PNPLA3, PPP1R13B, PPP1R3C, PRKCQ, PRUNE2, PTGDS, PTGIS, PTP4A3, PTPN13, QPRT, RAB32, RARRES2, RBPMS, RCAN2, RDH11, RHOB, RHOBTB1,
ROBO1, RPS4Y1, RRAGD, S100A14, SC5D, SCAND1, SCD, SELENBP1, SELENOP, SGCE, SHMT1, SLC25A1, SLC2A6, SLC47A1, SLC50A1, SLCO4C1, SLIT3, SNX7, SPINK1, SPINK2, SPON2, SQLE, SRC, STAR, STMN2,
SULF1, TARP, TCF21, TGFBR3, THBS1, THBS2, TLE4, TM7SF2, TMEM97, TNNC1, TNNT1, TNS1, TOX, TOX3, TSC22D3, UCP2, VAT1, VCAM1, WT1, YPEL5, ZNF329, ZNF586, ZNF91, ZSCAN18

Down-regulated or lower (246):
PDE4B, CCN2, TGFBI, PLAUR, ENO1, TCTN3, CD14, ITGB5, GLG1, MMP9, TUT7, MLPH, KRT81, TBC1D8, ARNT2, MALL, ANXA3, ID1, IDO1, MYOF, ZEB1, CLDN8, MIA, JAG1, GOLM1,
IGF2BP3, KCNJ2, SFRP1, OLFML2A, SPRED2, CCNB1, GRIA2, COL5A2, HK2, MSX1, TMEM158, SPP1, NT5E, DNAJA3, GPRC5A, GPM6B, NPM3, SORBS2, USP7, LMO4, EGR1, NCAN, SUN1, GAD1, SNRPB,
SERPINA1, LRRC59, BIRC5, GSTO1, ENTPD1, SPATS2L, FOXG1, CA2, LOXL2, MRTFB, MT2A, COBL, SERPINA3, GEM, ANXA1, MBTPS1, ADAM10, IRS1, APOBEC3B, ESR1, HSP90AB1, HSPH1, IRF8, FOSL1, VTCN1,
PPA1, SNX10, GALNT7, PADI2, MYLK, MT1F, PDAP1, MYC, BTG3, ETV5, TRAF3IP2, PCNA, CSGALNACT1, IVNS1ABP, CD55, KRT17, CAV2, MECOM, SCD5, PLAT, MET, FABP7, CXADR, COL9A3, PLPP2,
CD44, NES, PHLDA1, WIF1, HSP90AA1, TNFRSF21, PRPSAP1, ASNS, ATG3, INHBB, RUVBL2, NELL2, SH2B3, SOX9, KLHL2, TNFSF10, MT1H, CD320, PLOD1, HMGA1, SPRY4, PDE8B, RAD23B, HEY1, COL6A1,
AP2M1, BCAT1, MICAL2, LIF, PANK2, CD40, HEXB, ARHGAP19, PSMD2, VEGFA, PLK1, PLS3, CAST, FCGBP, SLC26A2, CHST2, SMOX, MS4A3, LEF1, KAZN, VGLL4, LPXN, CCP110, EDEM3, CEACAM8,
NAMPT, PLAU, MT1E, RAB5C, ELANE, SPARCL1, TNC, KANK1, HMGA2, LTF, LY75, EPN2, PPOX, RNASE2, STC2, NFE2L3, MMP7, CHI3L1, CAV1, FAM3C, ACTN1, CLEC5A, DUSP6, ADAM9, ELF5,
KLF4, FKBP1A, TNFAIP6, OLFM4, PLBD1, TM4SF1, CLCN3, TPD52, STEAP3, SMYD2, KRT15, NSFL1C, PCSK1, CCDC86, RGS10, PRPF4, FKBP4, KRT23, DEFA4, ANO1, INPP5F, DRC9, RSRP1, CXCL8, NRN1,
RGCC, NETO2, TENT5A, ETV1, EMP1, MYBL1, GSAP, SUV39H1, ITGA3, ITGA6, PFDN2, GABRP, DUSP4, DNAJC7, PLK2, NDP, EGR2, S100A12, EFHC1, EDN3, FXR1, KRT14, POSTN, MNDA, PKM,
CXCL5, KIF20A, SPRY2, SCPEP1, STC1, CLDND1, RALB, NAB1, CDCP1, MAGEB2, STEAP1, TARBP1, COTL1, EGR3, PRAME, ANXA2, LTA4H, SCGB2A2, ANGPT2, PAPSS1, MT1G
